Organism: Homo sapiens
Source: BioGRID ORCS
Library: Human CRISPR Library v.1.1 (CRISPRn, knockout, Cas9)
Format: Pool, negative selection
Genes scored: 17995
Analysis: BAGEL
Hit criterion: Score.1 (Bayes Factor) > 0.0
Study: Behan FM (2019), PMID 30971826

Hits (1456):
RAC1, PUF60, PSMD11, PSMC4, PSMB3, PSMA7, PSMA6, PSMA3, PSMA2, PRPF38A, PRPF31, PRPF19, PRELID1, POTEM, POLR3B, POLR2K, POLR2F, POLR2C, POLR2B, POLR2A, POLD1, PLK1, PIK3CB, PHF5A, PHB2,
PHB1, PFDN6, PCNA, PAFAH1B1, ORC6, NUTF2, NSF, NPIPA5, NOP58, SNU13, NCBP2, NCBP1, NARS1, CIAO3, NAA50, MFAP1, MED6, MED4, MED20, MED11, MAD2L1, LSM3, LSM2, LRR1, LCE1E,
KIF23, KIF11, INTS9, IMP3, IGBP1, HSPA9, HMGCS1, H2BC15, H2BC7, HINFP, GSPT1, GINS1, FAM86B1, ESPL1, ERH, EIF4A3, EIF4A1, EIF3F, EIF1AX, EIF1, EEF1A1, ECD, DTL, DHDDS, CTDP1,
CSE1L, CRNKL1, COPB2, CHMP4B, CDT1, CDK1, CDC7, CDC45, CDC27, CDC16, CCT8, CCT3, YJU2, BIRC5, BCL2L2-PABPN1, BANF1, AURKB, ANAPC10, ANAPC1, ABCE1, YRDC, XAB2, WEE1, WDR33, VCP,
USP39, UBTF, UBL5, UBE2I, UBA52, U2AF1, POLR1F, TOP2A, TICRR, THOC2, TCP1, TBC1D3F, SS18L2, SRSF3, SRSF2, SRP54, SNRPG, SNRPF, SNRPE, SNRPD3, SNRPD1, SNRPB2, SNRPA1, SMU1, SMC4,
SF3B5, SF3B3, SF3B6, SF3A3, SARS1, SACM1L, RUVBL2, RTF2, RSL24D1, RRN3, RRM1, RPSA, RPS8, RPS7, RPS4X, RPS3, RPS29, RPS28, RPS27A, RPS23, RPS21, RPS20, RPS19, RPS18, RPS16,
RPS15A, RPS15, RPS14, RPS12, RPS11, RPL7A, RPL7, RPL6, RPL5, RPL37A, RPL34, RPL32, RPL31, RPL30, RPL3, RPL27A, RPL24, RPL19, RPL18A, RPL17, RPL15, RPL13, RPL12, RPL11, RPAP1,
RPA3, RPA1, RHEB, RGPD6, RBMX, RAN, XPO1, SPC25, POLR2G, ISCU, ATR, NEDD1, RPL8, RANGAP1, POLR1B, RBM17, SEC61A1, LTO1, EIF2B2, SEC13, RPL36, USP37, VPS28, CCT4, WDR75,
IARS1, SUPT6H, MCM7, COPB1, LSM7, ARPC4, SAP30BP, GTPBP4, PSMA1, CDC5L, HEATR1, SNUPN, CCNA2, SUPT5H, PKMYT1, RBX1, POLR3A, KIN, CARS1, ALYREF, DDX54, DARS1, SF1, POLR3K, NPAT,
GPX4, EIF3A, DAD1, TRAPPC3, GTF2E2, FERMT2, SYVN1, EFTUD2, MCM2, RPL23A, PSMD6, GTF2B, DDX56, RPL10A, CDC23, AQR, BUD31, YARS1, RPL23, SRBD1, WDHD1, ELL, SRP19, ACTR2, CHEK1,
INTS4, AARS1, SPOUT1, QARS1, COPG1, PSMD12, NUS1, PSMD2, INTS11, CLP1, PABPN1, POLR2H, COPZ1, CKAP5, RPL21, CCNK, PSMB4, PPIL2, CDK9, MAK16, NOP56, TUBA1B, ACTL6A, BRF2, EIF3B,
WDR43, TSR2, INCENP, EEF2, DBR1, PPIAL4G, NCAPG2, RPL38, SNRNP200, SRSF1, KANSL2, SF3B2, H2BC3, CCND1, MDN1, RACK1, ACTR10, TUBGCP4, CRKL, GPN1, MED30, CHMP2A, POLR3E, PDPK1, SCFD1,
SBDS, FBXO5, RACGAP1, TOP3A, NAT10, SART3, MLST8, KAT8, ERCC3, NUP88, NUF2, STX18, TANGO6, PHAX, LSM5, ANAPC4, PSMD3, SNAPC3, MCM5, POLR2E, PRPF8, POLR3F, PSMC5, PSMC3, MED21,
H3C13, SNW1, POLA2, SLU7, TONSL, RPL26, FARSB, RPA2, RCL1, ALG1L1P, EIF2B5, PPP1R7, RRM2, KPNB1, GNL3, RIOK2, PRIM1, RPS5, RBM39, SSU72, DHX37, RPLP1, EIF2B4, NIFK, SPC24,
NIP7, POP5, RAE1, UTP15, MED22, SNRPB, ITGAV, TXNL4B, SF3B4, POLR2L, EIF2S3, PGD, VIRMA, PPP1R10, GRB2, CWC22, PPAN, HCFC1, CPSF3, COPS5, KARS1, NRDE2, NCAPG, GTF2E1, NSA2,
DYNC1I2, TUBGCP3, UFD1, PSMB2, RPL36A, SPDL1, NPLOC4, LUC7L3, PAM16, PNO1, KRR1, GOSR2, TRNT1, NUP133, LARS1, EIF3I, TPX2, SART1, NAPA, DNMT1, U2AF2, PPP1R12A, MCM3AP, POLR2D, H2AC14,
SRSF7, USPL1, CENPE, TRAPPC8, PRPF4, MED28, SGO1, CCDC174, SKP1, SUPT16H, LSM4, MED31, RFC5, EPRS1, DDB1, DUT, CNOT3, NKAP, TUBGCP2, CCT6A, ANAPC5, CFAP298, RPLP2, MAT2A, BRF1,
EXOSC6, TOPBP1, TUBB, ATP2A2, RBBP5, TUT1, PNN, ZWINT, GINS2, COPA, RPL22, ALG11, PRC1, SDE2, POMP, NCAPH2, RICTOR, CHAF1B, KRTAP4-11, RPL18, DONSON, NVL, MZT1, HNRNPK, SOD1,
PTPN23, RRP9, SFPQ, CTCF, KCMF1, NUP160, SNRPD2, NEDD8, TIMM23, CDC123, MED17, YBX1, NUDT21, RPP14, SIN3A, RSL1D1, RFC3, DNAJC19, CPSF2, RPS24, NOL6, CDC73, UTP11, DDX47, FCF1,
CDC6, TERF1, RGPD2, PLGLB2, CRCP, PLRG1, SDAD1, CDC20, VARS1, RBM25, WDR1, PRAMEF6, NUP85, BCL2L1, H3C14, RPLP0, POLD3, PSMA5, MCM6, RBBP4, KANSL3, U2SURP, ORC1, UTP20, RBBP6,
NSL1, POLR2I, ABCB7, BUD23, RAD21, TAF6, PRPF38B, TRMT112, EIF2B3, PTK2, CLSPN, RNF113A, ENY2, BCAS2, TOP1, RRS1, CHAF1A, DDX20, TXNL4A, SF3A2, RUVBL1, RPS9, RPL14, PSMD14, PSMC6,
PPP1CB, POLR1C, CDCA8, CCT2, FARSA, DDX10, NAPG, WDR70, EIF2S2, EIF3G, BYSL, RPF2, NMD3, MMS22L, PCF11, RPL7L1, RBMXL1, MARS1, URI1, EIF2S1, CDK11A, STRAP, CHMP6, MED27, HNRNPC,
ZBTB35, ZC3H8, MEPCE, WBP11, CEP192, SNAPC4, NRF1, GPKOW, NUP93, UTP4, TRIM37, GABPA, SNRNP70, EXOSC9, PSMA4, SMG6, LAS1L, RPL35A, DHX15, SEC61G, CCT7, PSMC2, EIF1AD, POLE, TIMELESS,
GTF3C1, DIMT1, AKIRIN2, H2BC9, RFC4, INTS7, TTK, DYNC1H1, SF3A1, COPS2, ALG2, PSMB1, BUB3, RARS1, CTR9, WARS1, NCAPD3, EXOSC7, EIF3D, HMGCR, ISY1, ATRIP, RRP7A, MCM10, PDCL,
SNAPC1, CENPC, DHX8, CDC26, PSMB7, MED26, CHERP, RPL4, SMC1A, RPS13, H2BC4, FCGR1BP, LSG1, SMC2, BMS1, ARCN1, RPL27, DCTN3, ETF1, EIF6, GTF2A2, ILF3, PSMD13, PDRG1, ZNF335,
MCM4, SAP18, MIS18BP1, PES1, CSTF3, RAD51, UXT, MTOR, PPWD1, CAPZB, KRTAP5-10, RPS2, H2AC16, GPS1, NDUFC2-KCTD14, YAE1, PPP1R2, TARS1, CTNNBL1, FBL, PFDN2, DMAP1, RPS6, SFSWAP, UBE2D3,
HNRNPL, SNAPC2, COPS6, TSG101, MYC, PDCD7, PWP2, SLC35B1, PARVB, NCAPH, EXOSC3, CLNS1A, NOL10, DHX16, PRELID3B, UTP25, NOP16, SYMPK, GARS1, GPN2, ANKLE2, HAUS3, PSMD1, GTF2A1, SON,
ANAPC2, UBAP1, EIF5, TRAPPC11, RPP38, TGS1, DYNLRB1, RPTOR, RIOK1, FAM32A, ATP6V1A, GBF1, MASTL, MTBP, NUP155, HSPA8, PTPN11, SEH1L, RBM14, WDR46, RPL35, SKA1, SPCS3, GINS4, INO80,
ERVW-1, NFS1, UFC1, THOC5, RMP64, ABCF1, INTS8, CPSF6, COPE, USP10, DKC1, WDR36, POLR3C, SLC7A6OS, SRCAP, ZNF207, TRAPPC2, GGTLC2, LCE2A, CDK7, PSMD7, DDX24, RHOQ, ZC3H13, POTEI,
SKA3, RNGTT, NGDN, ZBTB11, SRP68, MCRS1, PCID2, RPL13A, PPP1R8, DSN1, WDR12, ZNF830, TUBA1C, AFG3L2, GEMIN5, UTP6, 729574, MTREX, VDAC1, KRTAP9-4, SPRTN, SENP6, NAA38, POLR3H, YIPF5,
GTF3A, XRCC5, RRAGA, SSRP1, DCTN2, CCT5, KRTAP5-6, ZNG1C, SUDS3, CHCHD4, MPHOSPH10, NAA15, NDC80, NUBP1, CFLAR, BUB1, TIPARP, INTS2, LIMS3, TBL3, TAF7, CSNK2B, PGAM4, AHCTF1, DNAJC17,
NUDT4, UTP14A, MED9, DDX21, XRN2, CENPW, EIF3CL, BCCIP, IK, GEMIN8, UBA1, ICE1, LTV1, ARF4, DPH3, POP7, NOP14, UBA2, TFIP11, GINS3, ELOC, SNRNP35, EIF4G1, EIF3C, AURKA,
KRTAP4-2, NOL8, EIF4G2, ALDOA, HNF1B, PMPCA, DHX36, RINT1, RPAP3, BRIX1, INTS3, ZPR1, ESS2, ZNG1A, UPF2, PMPCB, MED7, ACTB, WTAP, EFL1, CENPN, INTS5, VPS37A, CNOT1, ARL2,
EXOSC2, VPS18, GNL2, POLA1, WDR3, NUP214, TSLIG1, ACTR6, BUB1B, ARIH1, NOB1, PSMC1, RUMY4, IMP4, POP1, FNTA, SSX4, WDR5, ERCC6-PGBD3, EIF3M, DNAAF10, COPS8, NOTCH2NLA, RBMX2, ISG20L2,
PABPC1, GPN3, CACTIN, CDK6, RPP30, ZNF407, EAPP, MCM3, EXOSC4, NOL9, NOC4L, TINF2, ELP4, SETD1A, ASH2L, H2AC15, YY1, DHFR2, GTF2F2, CDC25B, GRPEL1, VPS29, CDC42, ARPC3, TSEN2,
TUBGCP6, PRPF3, DHX38, GTF3C2, MT1E, HAUS1, PREB, BDP1, PRPF6, NOC2L, RIMBP3B, PKN2, KIF4A, COPS4, DDX6, TBCD, ATP6V1B2, TBCB, RRP15, SMG5, YKT6, NRBP1, RAD51C, FCGR1A, DCTN5,
GNB2, DDX41, HNRNPU, NHLRC2, HAUS6, HAUS7, TIPIN, OSBP, SNRNP25, H3-4, POLR1A, GOLGA6A, KRTAP5-11, NLE1, TP53RK, SRP72, BRD4, ELAC2, LCE1F, HTATSF1, CIAPIN1, YTHDC1, XRCC6, EXOSC8, TUBGCP5,
PTP4A1, THOC7, RNMT, UBE2M, LAMTOR3, TRAPPC13, ANAPC11, THOC3, RNPC3, SRSF11, NUP107, FSAF1, RBM8A, TAF13, CENPK, EEF1B2, NCAPD2, LSM6, EIF5B, RPF1, EIF3E, NACA, ZCCHC9, SNRNP27, PNMA6A,
RAB7A, ALG5, WNK1, GEMIN7, GTF2H2C, TRAPPC5, DUXA, GNL3L, RABGGTB, RPS19BP1, LONP1, SAE1, CENPM, PPAN-P2RY11, ACTR1A, POLE2, PRKAR1A, RFC1, TAF1B, BANP, SKA2, ACIN1, CDC37, KNL1, KANSL1,
TMA16, SBNO1, RAMAC, BORA, CDCA5, PNISR, POP4, KRT86, PRPF18, POTEG, POLR1D, ELP3, UBC, GMPPB, RPS10, RMP24, POLD2, INTS1, SRSF10, SNAPIN, WDR82, SYS1, UBB, KIF18A, DENR,
DDX51, CIAO2B, RPAIN, PISD, AATF, PAK1IP1, RBM42, LMO7DN, RNPS1, EFR3A, NFYC, EXOC5, BTF3, RPL37, EBNA1BP2, SEC16A, POTEJ, MED10, DGCR8, ILF2, TPT1, HUWE1, DDX46, ATP6V0C, USP8,
FTSJ3, TAF1A, RNF4, ARPP19, SSX2, TLN1, SLBP, DCTN6, PRAMEF5, H3C15, MVK, MMS19, PCBP1, CCNB1, MAX, H2AC17, NUMA1, DNTTIP2, OTOP1, TAF10, RFC2, ERCC2, ZNF492, AK6, CD86,
GGTLC1, MAP1LC3B, COX19, AGAP6, ELP6, RTF1, BUD13, IARS2, THOC1, FBXW11, IPO7, NCKAP1, ETFRF1, TAF2, NUCLEOLIN, SUGT1, CNOT7, KRTAP21-1, VPS25, PGGT1B, FZR1, KRTAP4-8, TMEM183A, PSMD8, TTC27,
SVBP, RPP40, RBBP8, VCX2, GTF2H1, DBF4, RAPGEF1, RCC1, SRFBP1, PRPF40A, NOPCHAP1, GEMIN6, DR1, CTU1, SRRT, EXOC3, LCE2D, WDR18, RBM22, PELP1, FKBP1A, GTF2IRD2B, PPP2R1A, ELF1, EXOC1,
TTI1, PPRC1, PNPT1, RRP12, ATP5MG, PDCD5, ATP6V1G1, GABPB1, SNAPC5, CUL3, CEBPZ, H2AC20, RBM19, CBLL1, RBM10, TDP2, TSC22D2, ELOB, RAB1A, EGR2, DROSHA, NUP54, NUP62, KCNJ9, ECT2,
ZNF705G, LIMS1, PDAP1, NFYB, ATP6V0D1, KRTAP5-1, LENG8, IPO11, EIF4E, COXFA4, MED18, PMF1-BGLAP, LCE1A, USP7, IER3IP1, DDX52, DDX18, NUP205, CDC40, GTF2F1, DDX11, TMEM167A, GTF3C4, SF3B1, MED14,
LIG1, BAP1, PRP4K, NOP53, TPR, HDAC3, UBE2L3, SEM1, AFG2B, MRPL34, TOMM40, EAF1, TBCC, RAD17, LGALS9, KAT5, DNAJC9, HARS1, GLE1, H2AC19, PAXBP1, OPA1, HSPA5, ACTR3, MATR3,
EXTL3, HAUS4, NSMCE2, CEP104, SAP130, CCDC59, NDUFB3, SCAF1, MYH9, NAA10, ELP5, TFDP1, ARGLU1, SRPRA, LYRM4, PSMD4, AAMP, LIN9, NOL7, RPL36AL, CENATAC, HNRNPH1, PMF1, FGFR1OP2, NUP98,
ULBP2, CTU2, TUBG1, RRP1, NUP43, TAF1C, DDX27, ILK, URB1, TSR1, C19orf53, EIF1AY, LGALS9C, TNPO3, SSX5, CSDE1, ACTG1, SLC25A5, RPAP2, LSM11, LAMTOR2, ARHGEF7, CCDC12, TRRAP, DRD5,
RPL10, HPCAL1, NHP2, ZMAT5, CRCT1, HMGCLL1, TRAPPC1, KPNA4, DDX23, NOL12, POLR3D, BOP1, ARMC7, MKRN1, SMARCA5, DSCR4, SMARCE1, H2AC6, SCARF1, BTAF1, PSMG4, HYPK, RPP21, SPDYE1, ZBTB17,
RRP36, HBS1L, EIF5A, AKR1B15, THAP5, CDH2, FAM86C1P, EXOSC5, CENPL, COX7B, TAF8, UBE2N, H2BC11, DNAJC8, GEMIN4, URM1, MRPL49, CAB39, GPR61, SRP9, SMG1, ORC5, CCNH, OTUD5, MED8,
CELSR2, CHMP7, ATAD5, PIK3C3, H2BC8, GGNBP2, INTS12, FAR2, CORT, UBA5, SLC9B1, CCAR1, BET1, H3C11, SNRPC, HAUS8, GGPS1, HGS, TMTC3, SPCS2, LCE5A, TUBG2, TTF1, DPCD, PSMB6,
CCNL1, NFE2L2, USP17L5, KDM2A, SCAF11, DGCR6, ATP6V1C1, CMPK1, EIF5AL1, FAAP20, BTBD7, CRIPTO, KRTAP4-7, VCL, MCTS1, MAGEA2, POLR1E, BNIP1, IQCB1, ANGPTL5, PTPN1, RPN1, SUGP1, CFDP1, RAET1L,
ITM2B, PSMG3, ABT1, H2BC13, CTDNEP1, PLA2G10, PAPPA, PPP4C, OLA1, EIF3J, HAUS5, NCK1, PPA1, TRIAP1, KRTAP21-2, NAIP, TAF12, NOLC1, SCYL1, ELP2, LCE2C, UQCRH, UBR4, GON4L, ATP6V1D,
HAPLN2, EEF2KMT, SLMAP, SMNDC1, GTF3C3, YPEL5, FAM91A1, NFE2L3, NUP50, CASTOR1, ABHD15, CEP97, LTF, MED19, LAMTOR1, COX20, YEATS2, LCE2B, FIP1L1, DTYMK, NFATC2IP, RNF168, INTS6, H2AJ, MTFMT,
RIC1, HMGB3, FEM1B, NUP58, UPF1, UBE2S, H2AZ1, CTAGE1, DIS3, COMMD3, VEZF1, MOB4, NDUFB9, DDOST, MAPK14, SSB, ZFP36L1, ANO3, TAS2R46, GOT2, ZNF431, VPS52, ATP6V1E1, EBAG9, WAPL,
SLC25A41, PRAMEF22, PLG, KRT8, BRI3, RHOG, HIGD1A, PTMS, TRAIP, GOSR1, TRMT10C, RANBP2, RAB10, UBE2C, NFYA, AVPR1A, MRPS14, EXOC8, RPE, PGAM1, ANLN, TCEAL3, TDRD10, ABCD1, GMNN,
EXOSC1, NUP153, CCDC107, SEL1L, TIMM44, EXTL2, WNT6, GLYR1, TFAM, IFITM3, LDHA, AK4, ZC3H3, HMGN2, FNBP4, RALBP1, ALDH9A1, MANEAL, RBP3, KRTAP19-6, MCPH1, ZNF705D, TMA7, FTH1, HSPE1-MOB4,
C12orf75, RPL28, EMC7, HEPN1, TSEN54, SUPV3L1

Screen: Cell-essential genes in KTCTL-26A
Genes with a Scaled Bayesian Factor (BF) greater than 0 were identified as fitness genes (hits) for this cell line in this CRISPR screen. The modified BAGEL analysis computed gene-level BFs by the sgRNAs by averaging them instead of summing them. A 5% FDR threshold was used.
Cells: KTCTL-26A (Renal Cell Carcinoma Cell Line)
Setup: Timecourse, 14 Days
Phenotype: cell proliferation
